# BRD-K02708799_GSK-1059615_MDAMB231_24_h_3.33_um

Organism: Homo sapiens
Source: Harmonizome dataset LINCS L1000 CMAP Signatures of Differentially Expressed Genes for Small Molecules
Set type: small molecule perturbation
Association: gene-small molecule associations by differential expression of gene following small molecule perturbation
Measurement: gene expression by L1000 assay

Increased expression (74):
1060P11.3, A2M, ABCC3, ACTA2, AKR1C1, AKR1C2, ANKRD36B, ANOS1, APPBP2, AQP1, ASPN, AZGP1, BTG2, C1RL, CCL20, CDH11, CDK5RAP3, COL4A1, COL7A1, CXCL5, DKK3, EGFL6, F5, FABP4, FBN2,
FCGBP, GAA, GADD45B, GBP2, GSDMB, HEY1, HLA-E, HPGD, IL1R1, ITGA3, ITGAV, JCHAIN, KCNMA1, KDM3A, KRT19, LBH, LDLR, LUM, LXN, MAP3K5, MDK, MGP, MTSS1, MXRA5, NES,
NIPSNAP1, ORAI3, PBXIP1, PDGFC, PLA1A, PLPP2, RAB31, RALGDS, RGCC, RGS5, RTN2, SERPINF1, SLC2A10, SNAP25, SPARCL1, SPATA20, SULT1A1, SULT1C2, TGFB1I1, TIMP3, TNFSF10, TNNT1, TPP1, TSPAN13

Decreased expression (40):
- FOSL1 (FOS like 1, AP-1 transcription factor subunit)
- TFRC (transferrin receptor)
- CGRRF1 (cell growth regulator with ring finger domain 1)
- S100A2 (S100 calcium binding protein A2)
- PSMG1 (proteasome assembly chaperone 1)
- ADORA2B (adenosine A2b receptor)
- LDHB (lactate dehydrogenase B)
- PARP2 (poly(ADP-ribose) polymerase 2)
- YWHAH (tyrosine 3-monooxygenase/tryptophan 5-monooxygenase activation protein eta)
- GTPBP8 (GTP binding protein 8)
- EIF1AX (eukaryotic translation initiation factor 1A X-linked)
- PNP (purine nucleoside phosphorylase)
- DDX21 (DExD-box helicase 21)
- GPI (glucose-6-phosphate isomerase)
- CSE1L (chromosome segregation 1 like)
- H4C3 (H4 clustered histone 3)
- ENO1 (enolase 1)
- CDC42 (cell division cycle 42)
- MCM10 (minichromosome maintenance 10 replication initiation factor)
- RFC3 (replication factor C subunit 3)
- CTPS1 (CTP synthase 1)
- DKK1 (dickkopf Wnt signaling pathway inhibitor 1)
- CENPU (centromere protein U)
- HPRT1 (hypoxanthine phosphoribosyltransferase 1)
- ELANE (elastase, neutrophil expressed)
- QDPR (quinoid dihydropteridine reductase)
- RRM2 (ribonucleotide reductase regulatory subunit M2)
- ADIRF (adipogenesis regulatory factor)
- AQP3 (aquaporin 3 (Gill blood group))
- CCT2 (chaperonin containing TCP1 subunit 2)
- MYBL1 (MYB proto-oncogene like 1)
- RFC2 (replication factor C subunit 2)
- RRS1 (regulator of ribosome synthesis 1)
- CXCL1 (C-X-C motif chemokine ligand 1)
- MAPKAPK3 (MAPK activated protein kinase 3)
- POLR3K (RNA polymerase III subunit K)
- DDX10 (DEAD-box helicase 10)
- CCNE2 (cyclin E2)
- ACAT2 (acetyl-CoA acetyltransferase 2)
- UBE2S (ubiquitin conjugating enzyme E2 S)
